CLECL1P
Homo sapiens, Harmonizome dataset LINCS L1000 CMAP CRISPR Knockout Consensus Signatures

C-type lectin like 1, pseudogene (NCBI Entrez Gene Database, 160365)

Link: https://ncbi.nlm.nih.gov/gene/160365
Set type: gene perturbation
Association: gene-gene associations by differential expression of gene A following perturbation of gene B
Measurement: gene expression by L1000 assay

Increased expression (250):
PTGS2, CXCL5, TM4SF1, TFPI2, SSBP2, PITX3, ITM2A, ACAT2, PTHLH, CHI3L2, FABP5, CXCL8, FBXO11, AKAP12, ASS1, FN1, CCL20, ADAMTS1, ZBTB10, ATF3, FCGBP, IL13RA2, TOX, SERPINB2, CXCL3,
TNFAIP3, CA12, SCRG1, ERAP2, IFI27, SELE, HMOX1, FAR2, GPM6B, RARRES1, DRC9, NRN1, CXCL2, TMEM100, MAB21L1, SCN3A, GAP43, IFI6, RELB, ARMCX3, SLC16A4, S100P, EIF1, SCG5, HGF,
PMAIP1, TAGLN2, UCHL1, CD69, TSPAN31, CHAC1, ANXA1, LITAF, RIT1, PEG10, LY96, SGCE, BCL2A1, PHACTR1, GNAS, PTGER4, S100B, SAT1, ARMCX6, MMD, TIMM22, PTP4A1, ID4, CNOT4, KCNJ2,
ALDH7A1, PLCB1, BCAT1, RPS27L, CRYAB, RXYLT1, DOK5, ABCG2, CHMP2B, EYA2, AREG, SOX9, FEM1C, CORO2B, TMEM47, AK4, PADI2, MT1E, RNASE1, MACIR, FOXG1, DDIT3, MT2A, CD59, DDX11,
MPPED2, SH3GLB1, TSPAN7, CDH2, TAC1, FHL1, CLEC3B, CSRP1, SRPX, CLIC4, REEP5, ADM, RALA, AQP4, HPGDS, JAM2, TMEM242, EFNB2, ELL2, GOLT1B, AKT3, THSD7A, ELOVL2, PENK, ASNS,
DNAJB9, IL6ST, GIMAP6, RRAS, KLHL24, RGS20, HEY1, PLGRKT, SLN, WASL, CRIPT, LCP1, CRABP1, SLC75A1, PTN, IGFBP5, MYBPC1, CARMIL1, TUBB2B, ENC1, COCH, LEPR, PJA2, MAFF, HERC6,
OLFML2A, COG5, FABP7, PDE4DIP, LHFPL2, FGF1, MT1F, HSD17B12, TANK, ACSL3, IFI44L, COMMD10, DTNA, PELI2, ATP1A2, SLC12A2, TMEM59, WIF1, SGCB, CMAHP, LPAR1, SH3BGR, PLA2G2A, ATP5F1C, APOC2,
PSTPIP2, PDE4D, RPS5, AOC1, IGFBP2, RIPK2, ACSL4, F3, RAB8B, EFHD1, IL33, GPX3, DEPP1, ITCH, TKTL1, MRPS16, CDKN1A, CADM1, ARHGEF6, MT1G, PLPPR4, F2RL1, NRCAM, NME5, BAMBI,
HPRT1, ACLY, ABCA8, CNR1, C21orf91, TRMT2B, XIC, SYNM, SMURF2, LCK, MT1M, S1PR1, SLC4A4, CPM, TRAM1, LPAR6, ARHGEF3, BTG3, TIPARP, SLC7A11, TCAF1, LMBRD1, DNAJC12, ARMCX1, MT1X,
POPDC3, LDLRAD4, PTP4A2, ST8SIA1, SSR3, GRAMD2B, ITPKB, RFK, PROM1, GFAP, NDUFB5, LYPLA1, QKI, SOCS6, STX12, ARPC5, IMPA1, ARHGEF2, AKR1B10, PTPRD, PDE8B, SOD2, TENT5C, APOBEC3G, LGALS3BP

Decreased expression (249):
NFATC3, WASHC4, MAP7, SLC6A8, FGFR3, ARNT2, ESRP2, EXPH5, ACADVL, IMPA2, PLXNB2, TBC1D9, MYBL2, BMP4, ZNF395, PDZK1, MYCL, FZD2, MAP3K5, CKAP4, HLA-DPA1, QPCT, FOXM1, AKT1, PTK2,
CXCL14, COL10A1, ARHGEF4, PPL, CRISP3, H1-0, EPHB4, PRDX2, PDZK1IP1, FKBP4, FASN, BANK1, MTA1, GPC1, COL18A1, HMGCS2, RARRES2, SCGB1D2, SORL1, HOXC6, LMNB2, WDR13, BLNK, HLA-DMB, CIAO3,
RAPSN, SLC1A1, ZBED1, PTCH1, SKIC2, CADPS2, PRKCSH, RBM38, COPS7A, LY6E, TBC1D16, CDS1, PAFAH1B3, DVL1, AURKB, EEF1A2, ERBB2, ACTN4, SGK1, HYOU1, BGN, GABBR1, CSK, GSTP1, CYP2A6,
ZCCHC14, INTS1, HNRNPA3, SLC37A4, CXCL9, SDC1, ADIPOR2, SCUBE2, CCNF, DNMT1, LONP1, BCL7A, ERBB3, PPFIBP2, NT5DC2, PTGER3, APMAP, VARS1, CIRBP, SLC19A1, TIMELESS, MAT2A, CTBP2, RRM2, GLG1,
RPL10, MKNK2, SPG7, ACSL1, CCL19, GOLM1, FBXO21, ZNF185, KANK2, PDLIM7, ESR1, DPYSL3, TM7SF2, EIF3B, ORC1, NUDT9, STUB1, GNAO1, MMP2, THY1, S100A8, ARHGEF12, CARM1, ILF3, TULP3,
POLR2I, HIP1R, RNF130, MAZ, LGR4, COL3A1, HPN, CRISPLD2, COL7A1, PAFAH1B1, ESPL1, GLB1L2, SERPINF2, PCGF2, TACSTD2, IPO9, CD1C, DTX4, SPINK5, TYRO3, NFE2L3, TMEM158, KIF20A, LRRC15, MCM5,
BIRC5, MLEC, CALML3, SLC3A1, MBOAT7, PTPN3, TK1, S100A12, KCNK3, ZDHHC11, CELSR1, TSPAN9, MCM7, SMARCA4, VPREB3, SLC23A2, CBR4, RIPK4, PLXNB1, BRCA1, IGF1, ICMT, NRGN, ELAC2, ALDOA,
LIG1, LGALS2, KRT1, LRRC47, ABCB6, CDC42BPB, DCXR, SLC38A10, SPAG5, COL5A1, NADK, MPZL2, LOXL1, TP53, KIF18B, NMU, TOP2A, GRB14, GZMB, TCF4, IRF8, HLA-DQA1, SEC14L1, CST6, NXN,
KDM5D, MTCL1, IRS1, LRCH4, PLBD1, GUSB, SEZ6L2, PILRB, SCNN1A, JADE2, ATP5F1D, PACSIN2, FARSA, TCL1A, LRP5, PSD3, TST, GAS1, SLC35E2B, TNK2, CBX6, NHERF1, BANP, NOC2L, AQP3,
S100A7, RAD23A, CRIP2, HMBS, HOXB6, E2F8, SEPTIN10, CAMSAP2, OGDHL, ALDH3B2, PRKCZ, EIF1AY, TPSAB1, SDHA, SMARCC2, ULK1, CERK, NBEAL2, FZD5, NUMA1, ZFP36L1, PLA2G4A, TJP3, KIF14
